Environment Distinguish Lncrnas Stability GSE80045 1
Homo sapiens, Enrichr library RNAseq Automatic GEO Signatures Human

Study: GSE80045
Set type: genes differentially expressed between conditions of a GEO RNA-seq study

Up-regulated or higher (250):
SFRP2, ABRACL, PCYT1B, ALPK3, KIF1A, THY1, SH2D5, ANO4, CRMP1, MPP2, RBPMS, ADAMTS19, PLEKHG4B, CORO2B, AASS, BEX3, SLC7A3, ARMCX2, UBE2E2, PCDHAC2, DPYSL3, LRRN1, DPPA4, SMARCA1, SV2A,
PAK1, SFRP1, NREP, PAWR, CLDN6, FGFR1, SATB1, SORL1, TRO, KIF5C, STC1, SEPTIN10, PLEKHA7, KIF26A, LAMC1, RAB3B, CERS4, ARMCX1, JPH3, SCGB3A2, SMO, RBMS1, MAP9, PTPRZ1, SNTB1,
ENHO, PLS3, POU5F1, RAMP2, PRDM5, BASP1, AFF2, TRIO, PLEKHA1, SCRN1, RET, GLT1D1, CXCL5, FMNL2, PTPRF, CACNA2D1, EDNRA, NECTIN1, FGF12, RAI2, CAPN5, VANGL2, KLHL4, ERBB2, ENPP1,
SEPTIN3, LHFPL1, ADAM23, CTSV, CASK, ZNF423, CHN1, UBE2C, TUBB2B, DENND2B, CDH1, PDYN, VCAN, ABLIM1, CC2D2A, PCDHA13, NYNRIN, TAFA5, AKAP12, PDPN, DTNA, ROBO1, MYO5A, NRG1, SYNE2,
ENPP4, GJA1, GRIK5, ATXN3, PLAAT3, TSPAN2, SLC2A6, ECEL1, MARCKS, CTBP2, NINL, DRAXIN, FZD3, HHLA1, SNRPN, VASH2, TMTC1, ADGRA3, GPX8, TSPAN6, SLC1A3, OLFM1, CYYR1, DYNC2H1, IRX2-DT,
MAGED4, PPFIBP1, DMKN, EMB, ENAH, LRRK1, SLC38A4, PFN2, UACA, B3GAT1, ANTXR1, CYP2S1, CEP15, EDNRB, GLDC, PBX1, MYEF2, RNF128, SORCS3, YAP1, CYP39A1, PPP2R2B, ETS1, PODXL, SCAMP5,
ARMH3, ANOS1, KCNMB4, NEFM, VAT1L, DNMT3A, PEG3, NXPE3, CCKBR, RAB34, ANGPTL2, ITGA6, SESTD1, CDIP1, NUDT11, PCDHA11, ZDBF2, PKD2, GET1P1, LACC1, CDK14, SLC6A15, PROM1, TSPAN12, IGSF9,
WWC3, NAP1L3, TMEM47, DOCK1, ARHGEF10, MEDAG, UGT3A2, CACHD1, SNX7, RIMS4, SEMA5A, MCF2L, NPTX2, PTPN14, LRP1, NOTCH2, NXN, RALGAPA2, C13orf42, CNN3, EFR3B, TCEAL2, PHLDB2, PCDHA12, CXADR,
RAB15, EDIL3, TUB, SHISA6, CSMD2, TSPAN33, CXCL12, GPR27, LIN28A, ALCAM, MEGF10, ST6GALNAC3, TENM3, FRAS1, NEFL, DIAPH2, ZNF532, CTNND2, GPC4, FERMT2, SLC44A1, ARHGEF9, SBK1, TLN2, MAL2,
GPM6B, IVD, DPYSL2, PTPRG, UCHL1, DSP, STK39, PRKG1, CNMD, CKAP4, HLA-A, PLP1, FAT3, ENTREP1, PTPN13, H1-0, IFT27, PARD6G, TBC1D16, RASL10B, GRB14, ATP8A1, PNPLA3, NMRK2, ADCY2

Down-regulated or lower (249):
ABO AC093642.5 AC097374.2 AC104389.2 AC133551.1 AC136612.1 AC145212.1 AC244489.1 ACSM3 ADCY7 ADGRB3 ADGRE2 AKAP19 AL354822.1 AL589743.1 ALDH1A2 ANK1 ANKMY2 ANKRD20A17P ANKRD20A5P ANKRD20A8P AP001425.14 APOBR APOL1 ARHGAP18
ARHGAP6 ARV1 ATXN3L BMI1 BP-2189O9.2 BTK BTNL9 BX004987.1 CA8 CAT CAVIN2 CCDC144NL CCDC68 CD33 CD53 CD80 CDC45 CFAP161 CFAP251 CFH CLIC2 COL6A5 COMMD3 CPED1 CRACR2A
CRISP3 CRPPA CSAG1 CSAG4 CT45A8 CT45A9 CT55 CTAG2 CTCFL CTD-2134P3.2 DCAF4L2 DCHS2 DDX53 DNAJC12 DOCK8 DSCR4 DUXAP8 DUXAP9 FAXDC2 FBXO4 FCGR2A FCGR2C FERMT3 FRRS1 FYB1
GAB3 GABRE GAGE1 GAGE12F GAGE12G GAGE13 GAGE2A GALNT5 GLUD2 GMPR GTSF1 GYPA GYPE H2AC11 H2BC11 H2BC21 H2BC4 H2BC7 H2BC8 H3C10 HBBP1 HBD HBG1 HBG2 HEMGN
HEPACAM2 HOXB7 HPCAL1 HSD17B11 HSPA4L ICAM4 IGHVII-44-2 IL16 IL18R1 IL18RAP ITPKA KCNH2 KCNMB3 KRT12 LGALS8 LINC00431 LONRF2 LONRF3 LRRFIP1P1 MAGEA1 MAGEA12 MAGEA3 MAGEA6 MAGEB1 MAGEB16
MAGEB2 MAGEC1 MAGEC2 MAN1A1 MAPK1 MEIOB MPP1 MTCO1P1 MTCO3P39 MTND3P22 MYLK3 MYO16 MYO18B NBEAP3 NBPF4 NBPF6 NCAM2 NCKAP1L NCOR1P2 NCR3LG1 NF1P8 NMI NMU NOSTRIN OR2AT2P
OR4F8P OR51B2 OR51B4 OR51B5 OR51I2 OR51K1P OR8G5 PAGE1 PAGE5 PASD1 PECAM1 PGR PHF19 PHF2P2 PICALM PIWIL4 PLA2G12A POTEI PPDPFL PPIL2 PRAME PRKCB PSD4 PSTPIP2 PTK2B
PTPN7 PTPRC RAB27A RAB27B RAD51C RBM48P1 RFPL4B RGS10 RHAG RHOXF2 RIPOR3 RP11-241F15.10 RP11-241F15.3 RP11-274M17.1 RP11-30H9.1 RP11-341D18.2 RP11-58C22.1 RP3-454G6.2 RPL23AP45 RPL23AP87 SAGE1 SDF2L1 SH2D1B SLC22A4 SLC25A24P1
SLC25A24P2 SLC25A37 SLC30A10 SNAP29 SNX18P12 SNX18P26 SP100 SP140L SPI1 SPN SPRR2D SPTA1 SPTB SRGN SSX1 SSX3 ST6GALNAC1 STAR STAT5A STING1 STRIP2 STXBP5 SYK TANGO2 TCAM1P
TEKT4P2 TENM1 TGFBR3 TLCD4 TM4SF19 TMEM247 TMOD1 TP53TG3 TP53TG3F TRIM58 TRIM7 TRPV2 UBAC1 UNC13D USP24P1 VAV1 VSIG4 XAGE1A XAGE1B XYLB ZNF595 ZNF717 ZNF726 ZNF736
